Organism: Homo sapiens
Source: Enrichr library LINCS L1000 Chem Pert
Set type: genes differentially expressed after treatment with a drug or compound
Resource: https://clue.io/

Up-regulated or higher (28):
- ZNF83 (zinc finger protein 83)
- PTMA (prothymosin alpha)
- ULK2 (unc-51 like autophagy activating kinase 2)
- ECEL1 (endothelin converting enzyme like 1)
- ITGA2B (integrin subunit alpha 2b)
- LSM14A (LSM14A mRNA processing body assembly factor)
- MAPKAP1 (MAPK associated protein 1)
- LLPH (LLP homolog, long-term synaptic facilitation factor)
- NR2E3 (nuclear receptor subfamily 2 group E member 3)
- SIGLEC8 (sialic acid binding Ig like lectin 8)
- CDK10 (cyclin dependent kinase 10)
- ZNF821 (zinc finger protein 821)
- ADA (adenosine deaminase)
- SPICE1 (spindle and centriole associated protein 1)
- PRPF4 (pre-mRNA splicing tri-snRNP complex factor PRPF4)
- BIN3-IT1 (BIN3 intronic transcript 1)
- ZBTB35 (zinc finger and BTB domain containing 35)
- ZKSCAN5 (zinc finger with KRAB and SCAN domains 5)
- BRD3OS (BRD3 opposite strand)
- KCND3 (potassium voltage-gated channel subfamily D member 3)
- PVR (PVR cell adhesion molecule)
- LPAL2 (lipoprotein(a) like 2 (pseudogene))
- MKKS (MKKS centrosomal shuttling protein)
- ZNF862 (zinc finger protein 862)
- ATP6V0A1 (ATPase H+ transporting V0 subunit a1)
- LHCGR (luteinizing hormone/choriogonadotropin receptor)
- IFNA2 (interferon alpha 2)
- SEC23A (SEC23 homolog A, COPII component)

Down-regulated or lower (36):
ZNF84, IDH2, AK2, CD55, ADCK2, POLR1HASP, ZNF839, STIMATE, MACF1, LHX1, APIP, NFATC4, ZNHIT1, CD53, CLEC7A, HTR3A, CLN5, ZSCAN16, ZYX, ZSCAN12, PTPN21, EIF3M, CD7, LMF2, CCDC81,
CHD7, ZRSR2, ZPBP, FDPS, EIF5A, ZZEF1, ZP2, SLC5A6, ZNF93, DLEC1, ZNRF4

Set: CPC015 ASC 24H-quetiapine-10.0
